phenformin-3725
Homo sapiens, Enrichr library Old CMAP

Set type: genes differentially expressed after treatment with a drug or compound
Resource: http://www.broadinstitute.org/cmap/

Up-regulated or higher (100):
AADAC AAGAB ACKR5 ADGRG1 AGAP2 ALK ALOXE3 ANKRD12 AP2S1 ARHGDIG ARL2BP ARTN BCAM BST1 CADM3 CBS CCDC177 CEMIP CLEC4M CNGB3 COMT COPE COPZ2 CPEB3 CR1
EFEMP2 EHMT1 ELK4 EPHA5 FAIM2 FBXO40 FEZ1 FLJ20712 FLRT2 FZD10 GLP1R GPC3 GPR20 GRM8 H2AC16 HAL HECW1 HHAT IL2RB KAZALD1 KAZN KCNMB1 KLHL25 LAT2 LGALS2
LILRA2 LOC100287659 LOC100294391 LOC92249 MC5R MEF2D MUC13 MUC7 MYT1 NAALAD2 NDNF NIN NIPAL2 OSGIN2 OVOL1 PCDHB3 PCOTH PDE4DIP PHOX2A PIPOX PLA2G10 PLCL2 POU5F1B PPP2R2B PRPH2
RAB6B RASAL1 RASGRP2 REEP1 RNF126P1 RNF17 SFI1 SLAMF7 SMR3B STAB2 SV2C SYT5 TBC1D29P TBX1 TGM4 TRIM15 TRIM3 USP2 VAMP5 VPS50 WNT5B XAF1 ZIC4 ZMAT4 ZNF821

Down-regulated or lower (100):
- CNIH3 (cornichon family AMPA receptor auxiliary protein 3)
- CWF19L1 (CWF19 like cell cycle control factor 1)
- PGPEP1 (pyroglutamyl-peptidase I)
- CREB5 (cAMP responsive element binding protein 5)
- MICOS10P1 (MICOS10 pseudogene 1)
- KPNA5 (karyopherin subunit alpha 5)
- SERPINB2 (serpin family B member 2)
- RGCC (regulator of cell cycle)
- SGPP1 (sphingosine-1-phosphate phosphatase 1)
- MAL (mal, T cell differentiation protein (MAL blood group))
- DNAL4 (dynein axonemal light chain 4)
- LIN7B (lin-7 cell polarity scaffold B)
- USP27X (ubiquitin specific peptidase 27 X-linked)
- GREB1L (GREB1 like retinoic acid receptor coactivator)
- TMEM209 (transmembrane protein 209)
- AGPAT4 (1-acylglycerol-3-phosphate O-acyltransferase 4)
- CSGALNACT1 (chondroitin sulfate N-acetylgalactosaminyltransferase 1)
- ANKH (ANKH inorganic pyrophosphate transport regulator)
- ZNF862 (zinc finger protein 862)
- SETBP1 (SET binding protein 1)
- TAF4B (TATA-box binding protein associated factor 4b)
- PRSS16 (serine protease 16)
- SEMA4D (semaphorin 4D)
- TBL1XR1 (TBL1X/Y related 1)
- MAP3K2 (mitogen-activated protein kinase kinase kinase 2)
- OLFML2B (olfactomedin like 2B)
- H2BC14 (H2B clustered histone 14)
- OGDHL (oxoglutarate dehydrogenase L)
- DOCK1 (dedicator of cytokinesis 1)
- CLCA1 (chloride channel accessory 1)
- PWAR5 (Prader Willi/Angelman region RNA 5)
- CIDEC (cell death inducing DFFA like effector c)
- RPRM (reprimo, TP53 dependent G2 arrest mediator homolog)
- DIO3 (iodothyronine deiodinase 3)
- GCNT1 (glucosaminyl (N-acetyl) transferase 1)
- IREB2 (iron responsive element binding protein 2)
- MYLIP (myosin regulatory light chain interacting protein)
- IRF2BP1 (interferon regulatory factor 2 binding protein 1)
- TANC2 (tetratricopeptide repeat, ankyrin repeat and coiled-coil containing 2)
- UTRN (utrophin)
- ODF2 (outer dense fiber of sperm tails 2)
- HOXA7 (homeobox A7)
- CDH7 (cadherin 7)
- SLC68A1 (solute carrier family 68 member 1)
- HERC3 (HECT and RLD domain containing E3 ubiquitin protein ligase 3)
- LMAN1 (lectin, mannose binding 1)
- ARHGEF16 (Rho guanine nucleotide exchange factor 16)
- NPIPB3 (nuclear pore complex interacting protein family member B3)
- CCDC71 (coiled-coil domain containing 71)
- CYB5R2 (cytochrome b5 reductase 2)
- MED31 (mediator complex subunit 31)
- ADGRB2 (adhesion G protein-coupled receptor B2)
- MRPL44 (mitochondrial ribosomal protein L44)
- DLK2 (delta like non-canonical Notch ligand 2)
- PLAC8 (placenta associated 8)
- EXOC5 (exocyst complex component 5)
- DCAF13 (DDB1 and CUL4 associated factor 13)
- EPHA4 (EPH receptor A4)
- IL22 (interleukin 22)
- DNAAF11 (dynein axonemal assembly factor 11)
- KLHL29 (kelch like family member 29)
- GRPR (gastrin releasing peptide receptor)
- SYCP2 (synaptonemal complex protein 2)
- MAGEA5P (MAGE family member A5, pseudogene)
- AK5 (adenylate kinase 5)
- FBXL7 (F-box and leucine rich repeat protein 7)
- CBL (Cbl proto-oncogene)
- PID1 (phosphotyrosine interaction domain containing 1)
- ITK (IL2 inducible T cell kinase)
- KCNS1 (potassium voltage-gated channel modifier subfamily S member 1)
- ABHD17B (abhydrolase domain containing 17B, depalmitoylase)
- POLR1HASP (POLR1H antisense, pseudogene)
- LOC100289420
- ACBD4 (acyl-CoA binding domain containing 4)
- LPAR3 (lysophosphatidic acid receptor 3)
- GUCY1B2 (guanylate cyclase 1 soluble subunit beta 2 (pseudogene))
- ZDHHC24 (zDHHC palmitoyltransferase 24)
- CASZ1 (castor zinc finger 1)
- MAGEH1 (MAGE family member H1)
- SNRPN (small nuclear ribonucleoprotein polypeptide N)
- TBC1D2 (TBC1 domain family member 2)
- CLUHP3 (CLUH pseudogene 3)
- GMPR (guanosine monophosphate reductase)
- NDE1 (nudE neurodevelopment protein 1)
- NTSR1 (neurotensin receptor 1)
- ADAM15 (ADAM metallopeptidase domain 15)
- ENTPD5 (ectonucleoside triphosphate diphosphohydrolase 5)
- MARK1 (microtubule affinity regulating kinase 1)
- CEP295 (centrosomal protein 295)
- DMBT1 (deleted in malignant brain tumors 1)
- PLEKHB1 (pleckstrin homology domain containing B1)
- RNF39 (ring finger protein 39)
- ELSPBP1 (epididymal sperm binding protein 1)
- CDH19 (cadherin 19)
- KDM7A (lysine demethylase 7A)
- MLC1 (modulator of VRAC current 1)
- CORO1A (coronin 1A)
- TMEM121 (transmembrane protein 121)
- NPFFR1 (neuropeptide FF receptor 1)
- SENP7 (SUMO specific peptidase 7)
